Set: Doxycycline Embryonic stem cells 2 ug-ml GSE72178
Species: Mus musculus
Database: Enrichr library RNA-Seq Disease Gene and Drug Signatures from GEO
Study: GSE72178
Set type: genes differentially expressed between conditions of a GEO RNA-seq study
Resource: http://www.ncbi.nlm.nih.gov/geo/

Up-regulated or higher (923):
Rtraf, Rpsa-ps10, Etv5, Gm5537, Tln1, Zfp36l1, Supt20, Ldha, Cep192, Raly, Rnf10, Tfcp2l1, Hk2, Plekhf2, Gpx4, Uimc1, Ywhaz, Gm10175, Polr1a, Midn, Sap130, Hnrnpab, Psma7, Ptpn23, Slc38a4,
Rpl4, Rpl37a, Tsc22d1, H1f10, Tjp1, Mcm2, Tmbim6, Myrf, Noct, Flnc, Zfp568, Utrn, H2az1, Impdh2, Pdlim7, Zfp710, Rpl27, Rps15, Trrap, Ubap2, Ptov1, Bax, Rpl5, Axin2, Galk1,
Tmem254, Tpm3, Rps2, Anxa6, Ipo5, Rps3, Dynll1, Ubc, Tomm40, Erf, Cdv3, Srrm1, Nfe2l1, Timm23, Med13l, Wiz, Taf9, Ctsd, Ppp2ca, Sh3pxd2a, Larp4, Odf2, Igf2bp2, Map4, Rps19,
Aars1, Duxbl1, Ptch1, Lsm4, mt-Co1, Phc1, Shmt2, Fkbp9, Nt5dc2, Cd24a, Eif4a-ps4, Rps5, Stox2, Cgn, H2ac12, Wdr77, Slc2a1, Epha2, Tubb6, Cyb5r3, Ankrd11, Bsg, Hmgb1, Srm, mt-Cytb,
Safb, Igf2bp1, Mrfap1, Arf1, Fem1b, Scpep1, Krt8, Sf3a1, Gm8730, G3bp2, Pgm2, Bnip3, Txnip, Prdx2, Rps27l, Nop53, Sars1, Adgrl2, Nacc1, Npffr1, Cops7a, Ptma, Ppp1r14b, Acin1, Pabpc4,
Il17rd, Ccdc6, Numa1, Rlim, Psmd3, Cct5, mt-Nd4l, Fkbp4, Exoc6b, Gcn1, Marcksl1, Srsf6, St14, Myadm, Prex2, Atp6v1a, Cavin1, Ubb, Klf5, Vasp, Rpl10, Rps3a1, Zfr, Sgo2a, Cnn3,
Sqle, Abcc1, Pa2g4, Utf1, mt-Nd1, Pabpn1, Med25, Brd4, Isyna1, Spry4, Srcap, Glod4, Ppm1g, Suz12, Itga5, Ccnd3, Ranbp1, Calr, Marcks, Nphp3, Nphs1, Rps13, Hnrnpf, Impact, Eef1a1,
Gnaz, Eif4a1, Brd2, Ctnna1, Snx3, Krt18, Trap1, Zfp42, Lrrc59, Dusp11, Asns, Smg5, Phf3, Atp6-ps, Rps6-ps4, Dusp9, Fabp3, Eif4b, Scd2, Gpi1, B4galt6, Glud1, Rps4l, Picalm, Nop14,
Rab1b, Zc3h7b, Arid1a, Washc4, Apoe, Ywhag, Nr4a1, Serpinh1, T, Gtf3c1, Cripto, Dag1, Wapl, Tdh, Actr2, Ipo4, Vars1, Sparc, Itgb1, Ube2d3, Cep170b, Hmgcs1, Cdc20, Dppa5a, Kdm3b,
Myh9, Pcnt, Larp1, Myo1c, Cnn2, Dcakd, Celf1, Hcfc1, Gm28438, Leng8, Hspa4, Cdkn1c, Ahcy, H3f3b, Espl1, Cdt1, Hsp90aa1, Cbx6, Ctbp2, Churc1, C1qbp, Gab1, S100a6, Stk38, Csrp1,
N4bp2, Tead1, Rcor2, Pabpc1, Gm15500, Bysl, Rps15a, Plk1, Hdlbp, Eftud2, Mlf2, Uba52, Pak2, Psmd1, Bag6, Tcea1, Lrpap1, Cdk4, Xrcc5, Rpl18, Slc16a3, Cttn, Calm1, Sec16a, Rps14,
Sec61a1, Cct7, Ddx5, Prrc2a, Kctd10, Prmt5, Mreg, Mib1, Tuba1b, Klf10, mt-Co3, Acta2, Nes, Jup, Rps25-ps1, Rnf187, Scarb2, Gars1, Cdc34, Eef1g, Mybl2, Slc29a1, Tubb4b, Srp54b, Gmps,
Podxl, Tra2b, Hnrnpa3, Arid2, Ctnnb1, Set, Scaf1, Pakap, Rpl39, Gdi2, Klhl13, Sptbn1, Gm13456, Macf1, Ubr4, Gm7206, Ltbp4, Pou3f1, Rhoa, Soat1, mt-Nd5, Rps21, Cdh1, Vdac2, Rtn4,
Atp5f1b, Trim6, Nherf1, Gnai2, Eno1b, Rack1, Rai14, Prrc2b, Ube4b, Sox2, Actr3, Serbp1, Traf4, Ogt, Trim71, Chchd10, Rcc2, Rpl36al, Lrp2, Mdh2, Erdr1x, Flna, Nid1, Azin1, Mapk6,
Irf1, Ivns1abp, Rbpj, Fscn1, Kpnb1, Tmem201, Mapk1, Dynlt1b, Gnas, Llgl1, Atp5f1a, Ahnak, Tjp2, Wnk1, Rps16, Rpl3, Hnrnpk, Rps10, Etf1, Gps1, Sf1, Cyb5b, Ifrd1, Eif3g, Col18a1,
Il6st, Rpl37rt, Nup160, Arid5b, Rbbp7, Rpl17, Fat1, Seh1l, Ski, Far1, Fdps, Rbm14, Acly, H2ac13, Cldn4, Egln1, Lefty1, Ubr2, Nme2, Gm15427, Adgrl1, Tle4, Atf4, Tagln2, Lamb1,
Mtch1, Tpt1, Tnc, Fyttd1, Qki, Prpf6, Lima1, Anln, Iqgap2, Ddit4, Tubb5, Caprin1, Rpl30, Alg13, Fxyd6, Hnrnpa1, Lonp1, Eef1d, Dock6, Lama5, Rpl19, Pgam1, Gm9843, Brd1, Tubb2b,
Jund, Zic3, Anapc5, Itga6, Papola, Flnb, Ulk1, Bcam, Rps12, Plod2, Fau, Enc1, Rbms1, Abcf1, Prep, Dppa4, Ckb, Cbx7, Rps7, Snrpb, Eif4a3, Mt2, Slc20a1, Bcar1, Prelid1,
Lamp1, Jade1, U2af2, Slc9a1, Eif1a, Gja1, Cherp, Sp5, Peg10, Wasf2, Diaph1, Ncor1, Gm8624, Tpd52, Ube2s, Tomm20, Tle3, Pgk1, Cited2, Anxa5, Gldc, Tpm1, Etnk1, Rbpms, Nob1,
Slc4a7, Rpn1, Paics, Clic4, Hmga1b, Mapk1ip1l, Mtf2, Fhl3, Rpl41, Kdm2b, Ash2l, Polr2m, Gsr, Gm10052, Clic1, Tars1, Ap2a2, Ep400, Pfas, Vapa, Lrrc8d, Huwe1, Gjc1, Usp19, Egln3,
Gm15459, Gsta4, Pcbp1, Rnf44, Kdm1a, Arf3, Rpl12, Parp1, Actg1, Dnm1l, Sgk1, Ddx39b, Kif1c, Raver1, Ifitm2, Etl4, Vps35, Chd8, Tgfb1, Ppp1ccb, Adnp, Sumo3, Col5a1, Actb, Uck2,
Pkm, Rpl10a, Sulf2, Kat6b, Dst, Ap2a1, Hspg2, Rrn3, Trh, Slc38a6, Mt1, Rps2-ps10, Trip12, Samd1, Upp1, Hspa8, Phb2, Plxna1, Spaar, Mrpl12, Coro1b, Atxn2l, Zfp609, Rnps1, Rplp2,
Ctc1, Akap12, Psap, Hnrnpa0, Dusp4, Atp1b1, Plp2, Dync1h1, Mif, Ago2, Mta2, Atp5mc2, Ttc3, Rpl27a, Dot1l, Srebf2, Rps11, Rpl32, Fn1, Ybx3, Gm14681, Slx1b, Bex1, Slc3a2, Alkbh5,
Map1s, Ctr9, Rps6, Cep55, Nefh, Trim28, Lefty2, Sdc4, Supt6, Usp9x, Rps25, Ap2b1, Insig1, Srsf2, Psmb5, Phf13, Galnt1, Sf3a2, Hnrnpl, Actn1, Psat1, Iqgap1, Atp5mc3, Ncor2,
Ankhd1, Ctnnal1, Tpi1, Rps29, Rpl26, Oaz1, Bzw1, Hnrnpdl, Strap, Nup62, Rplp1, Calm3, Ptbp3, Cox4i1, Lef1, Cdh3, Gtf2i, Ubqln4, Cald1, Eprs1, Tagln, Sf3b3, Rpl13, Eno1, Map7d1,
RP23-296K6, mt-Co2, Esrrb, Carm1, Ftl1, Zfp57, Khsrp, Rps26, Rapgef1, Rpl35a, Sqstm1, Psme3, Rpl30-ps10, Rpl11, Fen1, Nid2, Stmn2, Lamc1, Epb41l2, Mtss1, Nisch, Smarca4, Cltc, Enah, Mcm5,
Lmnb1, Nedd4, Rpl22, Glipr2, Kars1, F2rl1, Map1b, Atrx, Frem2, Ptprf, Afdn, Vcl, Rpl7a, Dstn, Jak2, Ide, Baz2a, Mid1, Hectd1, Uqcrc1, Limk2, Esrp1, Rps9, Sorl1, Eif4g1,
Rps27, Rps24, Sf3b2, Cd63, Thbs1, Ahdc1, Rpl38, Unc5b, mt-Nd3, Ndufv3, Stag1, Hspb1, Psmb6, Vat1, Piezo1, Hif1a, Tdg, Rpl6, Rab1a, Chd4, Jade3, Hmmr, Helz, Ajuba, Dnmt3l,
Rpsa, Rpl3-ps1, Zmiz1, Glg1, Ptges3, Prrc2c, Farsb, Nanog, Ndufv2, mt-Nd2, Rpl35, Tcte2, Odc1, Myl12a, Gnpda1, Csnk1g2, Ldhb, Srrm2, Fxr1, Ptbp1, Ppp4c, Kat7, Got2, Pfkfb3,
Gm10123, Tuba1a, Pcbp4, Fgd1, Cd9, Jarid2, St13, Naca, Morf4l2, Rpl36, Slc25a3, Tkt, Eif3b, Aff4, Cul4b, Nudc, Kdm2a, Usp48, Rpl14, Niban2, G2e3, Dhcr24, Klf6, Cyfip2, Klf2,
Gclm, Pdha1, Pebp1, Eif2s2, Bex3, Ddb1, Tceal9, Rec8, Actn4, Sf3b1, Gpx1, Cand1, Sfpq, Cfl1, Gemin5, Sptan1, Ehd1, Nars1, Rpl28, Igfbp2, Agrn, Eif3f, Sirt1, Ssrp1, Col4a2,
Epop, Tnks2, Rif1, Ctnnd1, Sall2, Ncoa4, Hsp90ab1, Rpl34, Usp11, Slc25a36, Aldoa, Rpl35rt, Slc2a3, Macroh2a1, Dlc1, AW822252, Lin28a, Hmox1, Rps12-ps3, Ptp4a2, Eif4h, Nr6a1, Abcc4, Fth1, Epcam,
Ppia, Ttc39b, Srsf1, Ubqln2, Pdk1, Pcbp2, Rpl18a, Dnmt3b, Chpt1, Eef2, Ywhah, Wsb2, Tbrg1, Nlrp12, Eif4g2, Pycr2, Capns1, Ddr1, Ncoa3, Nfyc, Rps28, Zc3h18, Eaf1, Gtse1, Pfkl,
HIST1H2AP, Ass1, Adrm1, Atxn10, Ubtf, Slc39a14, Rpl8, Lmtk2, Rps23, Rps8, Phkg1, Rpl36a, Nudt4, Sfn, Arhgdia, S100a11, Prpf8, Pim1, Gemin4, Uba1, Rplp0, Eif3d, Mybbp1a, Polr2a, Hat1,
Hjurp, Itga3, Lasp1, Klf4, Gm14586, Tpm4, Irf2bpl, Prc1, Psmb4, Ran, Prpf19, Anp32b, Tns3, Nol9, Usp28, Oxsr1, Nsun2, Peg3, Ifitm1, Mars1, Ubp1, Hmga1, Srrt, Tfap2c, Rps17,
Gnb2, Kif1a, Pdlim5, Myl6, Gnb1, Tet1, Fnta, Brwd1, Tfe3, Plec, Map4k4, Gm4366, Ss18, Zc3h4, Eif6, Grsf1, Klhdc3, P4hb, Cad, Dsp, Nup214, Ybx1, Pim2, Aplp2, Vcp,
Dut, Kmt2d, Eif5a, Ptp4a1, Slc44a1, Fasn, Son, Pdia6, mt-Nd4, Sf3b4, Rpl13a, Trim27, Gm28439, Rragd, Slc25a5, Rps18, Rpl9, Rpl15, Gm10275, Coro1c, Cdk2ap1, Calu, Cct3, Mcm3, Eif3c

Down-regulated or lower (924):
Zfp979, Pclaf, Resf1, 4930447C04Rik, 4930453N24Rik, 6820431F20Rik, Abce1, Acat2, Acly, Acsl4, Actn4, Actr2, Adam23, Adarb2, ADSS, Aebp1, Aen, Afdn, Ahcy, Ahnak, AI314180, Ajuba, Ak6, Akap1, Akap11,
Akap8, Akap9, Akr1b1, Aldh18a1, Aldoa, Alg13, Amd1, Anln, Anp32b, Anp32e, Ap1s3, Ap2m1, Apela, Apex1, Aplp2, Aqr, Arf4, Arl5a, Armcx4, Asns, Asxl1, Atic, Atp11b, Atp5mc3, Atrx,
Azin1, Basp1, Bcat1, Bcl9, Bclaf1, Bend3, Bgn, Birc6, Blm, Bnip3, Bnip3l, Brd2, Brd3, Brix1, Bsg, Btf3l4, Bub1, Bzw1, Cip2a, Cacybp, Cad, Cald1, Calr, Calu, Canx,
Capns1, Caprin1, Cbx1, Cbx3, Cbx5, Ccar1, Ccdc62, Ccn1, Ccnd1, Ccnd2, Ccng1, Cct2, Cct8, Cd2ap, Cd44, Cd59b, Cdc20, Cdc5l, Cdca7, Cdh11, Cdh3, Cdk11b, Cdk16, Cdk17, Cdk2ap1,
Cdk4, Cdkn1c, Cdyl2, Cep57, Cfdp1, Cfl1, Chaf1a, Chchd10, Chd4, Chsy1, Chtf8, Ckap2, Ckap5, Cks1b, Cmah, Cnn3, Cnpy1, Cobl, Col18a1, Col1a2, Cpsf6, Crebzf, Cripto, Crk, Crnkl1,
Csde1, Csf1, Cstf3, Ctbp2, Ctcf, Ctnna1, Ctnnb1, Ctsb, Cul1, Cul4b, Cyb5b, Cyp51, Nopchap1, Ferry3, Dars1, Dbf4, Ddx10, Ddx18, Ddx21, Ddx23, Ddx39a, Ddx39b, Ddx3x, Ddx46, Ddx5,
Degs1, Dek, Dhcr24, Dhx15, Dhx36, Dhx9, Dido1, Dis3, Dkc1, Dld, Dmd, Dnaja1, Dnajb14, Dnajb6, Dnajc21, Dnm1l, Dnmt3a, Dnmt3b, Dppa5a, Dpysl2, Dpysl3, Dst, Dstn, Dtl, Dusp6,
Dut, Duxbl1, Dynlt1f, Ect2, Eed, Eef1a1, Eef1b2, Eef1g, Efnb2, Egln1, Egln3, Egr1, Eif1, Eif1ax, Eif1a, Eif2s2, Eif2s3x, Eif3a, Eif3b, Eif3d, Eif3e, Eif4a-ps4, Eif4b, Eif4g1, Eif4g2, Eif4g3,
Eif5a, Elovl6, Emb, Emp1, Enah, Enc1, Eno1, Enpp3, Epb41l2, Epcam, Eprs1, Erf, Erh, Ero1a, Esrrb, Etv5, Etv6, Exoc4, Fads2, Fam162a, Fasn, Fau, Fbln2, Fdps, Fgf5,
Fkbp1a, Fkbp4, Fn1, Fnbp1, Fndc3c1, Fstl1, Ftl1, Fubp1, Fxr1, G2e3, G3bp1, G3bp2, G6pdx, Gadd45a, Gapdh, Gbx2, Gdi1, Gemin4, Ghitm, Glod4, Glud1, Gm10052, Erhrt-ps, Gm10175, Kpna2rt,
Gm10273, Gm10275, GM11518, Uba52rt, Gm12191, Zfp988, Zfp984, GM13225, Gm13237, Zfp980, Zfp981, Zfp992, Gm13456, Gm13461, Gm14586, Gm14681, Gm15387, Gm15459, Gm15500, Gm15542, Gm17131, Gm17132, GM20388, Gm20716, Gm21596,
Gm28438, Gm28439, Gm29216, Gm38393, Gm4202, Gm42669, Gm42927, Gm4294, Gm45038, Gm5148, Gm5537, Gm5641, Rps7-ps3, Gm6863, Gm7206, Gm7536, Gm8113, Gm8355, Gm8624, Gm9794, Gm9797, Gmps, Gnl2, Gnl3, Gnl3l,
Gnpda1, Got1, Got2, Grb10, Gsta4, Gtf2i, Gtpbp4, Gtse1, H1f0, H2az1, H3f3a, H3f3b, Hat1, Hbs1l, Hcfc1, Hdac1, Hdlbp, Hells, H2ac23, Hmces, Hmga1, Hmgb1, Hmgb2, Hmgcr, Hmgcs1,
Hmgn2, Hmgn5, Hmgxb4, Hmmr, Hnrnpa0, Hnrnpa2b1, Hnrnpab, Hnrnpc, Hnrnpd, Hnrnpdl, Hnrnpf, Hnrnph1, Hnrnph2, Hnrnpk, Hnrnpl, Hnrnpm, Hnrnpr, Hnrnpu, Hsp90aa1, Hsp90ab1, Hsp90b1, Hspa4, Hspa5, Hspa9, Hspb1,
Hspd1, Hspe1, Iars1, Id1, Id2, Id3, Ide, Idi1, Ifitm1, Igfbp2, Impact, Ina, Insig1, Ireb2, Isy1, Isyna1, Itga6, Itgb1, Ivns1abp, Jarid2, Jph4, Kat6b, Kbtbd2, Kdm2b, Kdm5b,
Khdrbs1, Khsrp, Kif5b, Klf3, Klf4, Klhl13, Knl1, Kpna2, Kpna3, L1td1, Lama1, Lamb1, Lap3, Larp4, Larp7, Lars1, Lars2, Ldha, Leo1, Lifr, Lin28a, Lin28b, Loxl2, Lpar4, Lpp,
Lrrc58, Lsm14a, Lsr, Lss, Ltbp4, Luc7l2, Luc7l3, Lyar, Lypla1, Macf1, Map3k7, Marcks, Marcksl1, Mat2a, Matr3, Maz, Mbtd1, Mcm2, Mcm3, Mcm5, Mcm6, Mdh2, Mdk, Mdm2, Mdm4,
Med14, Metap2, Mga, Mier1, Mif, Mki67, Mllt6, Morf4l1, Morf4l2, Mphosph10, Mrfap1, Mrps5, Msh6, Msi2, Msmo1, Msn, mt-Co2, mt-Co3, mt-Cytb, mt-Nd1, mt-Nd2, mt-Nd3, mt-Nd4, mt-Nd4l, mt-Nd5,
mt-Nd6, Mt1, Mt2, Mtch2, Mtf2, Mtpn, Mtrex, Mybl2, Mycl, Mycn, Myef2, Myl12a, N4bp2, Naa10, Naa15, Naca, Naf1, Nanog, Nap1l1, Nars1, Nasp, Ncbp1, Ncoa3, Ndc1, Nectin1,
Nedd4, Nefl, Nes, Nf2, Nid1, Nol9, Nono, Nop58, Npm1, Nr0b1, Ca2, Nr5a2, Nsa2, Nsun2, Nt5dc2, Nucks1, Nucleolin, Nudc, Nufip2, Nup133, Nup153, Nup160, Nup205, Ogdh, Ogt,
Ola1, Olig2, Orc3, Otud4, Otud6b, P4ha1, P4hb, Pa2g4, Pabpc4, Pabpn1, Pafah1b1, Paics, Papola, Pcbp2, Pcbp4, Pcm1, Pcna, Pcnp, Pdha1, Pdhb, Pdia3, Pdk1, Pdlim5, Peg10, Peg3,
Pfas, Pfkl, Pgam1, Pgk1, Pgm2, Phb2, Phc1, Phgdh, Phkg1, Picalm, Gpi1, Pim2, Pkm, Plaa, Plekha1, Plekha3, Plod2, Pml, Pnisr, Polr2a, Pou3f1, Pou5f1, Ppa1, Pphln1, Ppia,
Ppid, Ppig, Ppp1cb, Ppp1cc, Ppp1r10, Ppp3cb, Ppp4r3b, Ppp6r3, Prc1, Prdx1, Prdx6, Prelid1, Prex2, Prickle1, Prkn, Prmt1, Prmt5, Prpf4b, Prpf19, Prpf31, Prpf40a, Prpf8, Prps1l3, Prps2, Prrx1,
Psat1, Psip1, Psma5, Psma7, Psmc1, Psmd2, Ptbp1, Ptbp2, Ptbp3, Ptcd3, Pten, Ptges3, Ptgs2, Ptma, Ptp4a1, Ptpn12, Qser1, Rab1a, Rabggtb, Rack1, Rad21, Ralbp1, Ranbp1, Ranbp3, Rassf3,
Raver1, Rbbp4, Rbbp6, Rbbp7, Rbm25, Rbm26, Rbm3, Rbm39, Rbm5, Rbm8a, Rbpj, Rcc1, Rcc2, Rcor2, Rere, Rest, Rex2, Rfx7, Rif1, Rlim, Zfp26, Rnf145, Rnf187, Rnf4, Rock2,
Rpl10a-ps1, Rpl13, Rpl14, Rpl15-ps3, Rpl19, Rpl23a, Rpl24, Rpl27, Rpl27a, Rpl28-ps1, Rpl3, Rpl30-ps10, Rpl31, Rpl34, Rpl36, Rpl36a-ps2, Rpl39, Rpl41, Rpl5, Rpl6, Rpl7a, Rpl9, Rplp0, Rps11, Rps12-ps3,
Rps13, Rps14, Rps15a, Rps16-ps2, Rps2-ps10, Rps2-ps6, Rps21, Rps23, Rps23-ps1, Rps25, Rps27, Rps27l, Rps3a1, Rps3a2, Rps3a3, Rps6, Rps6-ps4, Rps6ka6, Rps6kb1, Rpsa, Rpsa-ps10, Rrbp1, Rrm1, Rrm2, Rrn3,
Rsl1d1, Rybp, Sall1, Sall2, Sall4, Sars1, Scaf4, Scd1, Scd2, Sdad1, Sec61g, Seh1l, Selenot, Sema6a, Serinc1, Serinc3, Serpine1, Set, Sf3a1, Sf3a3, Sf3b2, Sf3b3, Sf3b4, Sfr1, Sgk1,
Sh3bgrl, Shc1, Sigmar1, Sinhcaf, Sirt1, Skil, Skp1, Slc16a3, Slc19a2, Slc25a3, Slc27a2, Slc29a1, Slc2a1, Slc30a1, Slc38a2, Slc38a4, Slc39a14, Slc39a7, Slc7a3, Slc7a5, Sltm, Slx1b, Smarca5, Smarcad1, Smarcc1,
Smarcd1, Smarce1, Smc1a, Smc2, Smc3, Smc4, Smg7, Smo, Sms, Sned1, Snrnp70, Snrpb, Snrpd3, Snrpn, Snu13, Snx6, Sod1, Sox11, Sox2, Spop, Spp1, Spred1, Spry2, Spry4, Sqle,
Srebf2, Srgap2, Srm, Srpk2, Srrt, Srsf1, Srsf10, Srsf11, Srsf2, Srsf3, Srsf5, Srsf6, Srsf7, Ss18, Ssb, Ssbp3, Ssr3, Ssrp1, St13, Stag2, Stip1, Stk38, Stmn1, Stmn2, Stox2,
Strap, Sub1, Sulf1, Sumo1, Sumo2, Sumo3, Supt16, Suz12, Syncrip, Syt11, Tab3, Taf9, Tardbp, Tars1, Tasor, Tasor2, Tax1bp1, Tceal8, Tceal9, Tcerg1, Tcf20, Tcf3, Tdg, Tdh, Tead1,
Tead2, Tet1, Tet2, Tfcp2l1, Tfdp1, Tfdp2, Tfrc, Tgif1, Thbs1, Thrap3, Thumpd3, Timm8a1, Timp2, Tkt, Tle4, Tma7, Tmed2, Tmem254, Tmem47, Tmem72, Tmem87a, Tmpo, Tnc, Tnks2, Tnrc6b,
Tns3, Tomm70a, Top1, Top2a, Topbp1, Tpi1, Tpm1, Tpr, Tpt1, Tra2a, Trim24, Trim25, Trim28, Trim59, Trim6, Trip12, Trp53inp1, Trpm7, Ttc14, Ttc39b, Ttf2, Ttll4, Tuba1b, Tubb5, Tubb4b,
Tufm, Twf1, Txn1, Txnip, Txnrd1, U2af1, U2af2, U2surp, Uba2, Uba3, Ubb, Ubc, Ube2d3, Ube2k, Ubqln2, Ubr5, Ubr7, Upf1, Upp1, Usf1, Usp1, Usp11, Usp14, Usp19, Usp28,
Usp9x, Utp14a, Utp20, Vamp3, Vars1, Vbp1, Vrtn, Wac, Wapl, Wdr3, Wdr43, Wdr46, Wdr77, Xpo1, Xpot, Xrcc5, Ythdc1, Ywhae, Zc3h11a, Zfas1, Zfp125, Zfp141, Zfp207, Zfp229, Zfp266,
Zfp280d, Zfp365, Zfp36l1, Zfp36l2, Zfp518a, Zfp534, Zfp57, Zfp608, Zfp710, Zic2, Zic3, Zic5, Zmiz1, Zmynd19, Zmynd8, Zfp106, Zfp292, Znf41-ps, Zfp638, Znrd2, Zranb1, Zranb2, Zyx
